Organism: Homo sapiens
Source: Enrichr library L1000 Kinase and GPCR Perturbations
Set type: genes differentially expressed after knockdown, knockout, mutation or overexpression of the named gene
Resource: https://clue.io/

Up-regulated or higher (300):
ABHD6, ACR, ADAMTS8, ADH1A, ADPRH, ADRA1A, AGFG1, AIF1, AIRE, ALG12, AMELX, ANGEL1, ANKRD10, AP3M2, APOL5, ARRB1, ASCC3, ASCL3, ATF1, ATF7, ATP2B3, ATP5F1D, ATXN2L, BICD1, BTG4,
BTN2A2, BTN3A1, C5AR2, CAAP1, CABP2, CAPN10, CASP9, CCDC25, CCDC33, CCDC40, CCDC85B, CD22, CDH20, CDH7, CDKN1B, CEBPA, CFAP43, CFAP45, CFAP74, CHML, CHMP6, CHST5, CLEC3B, CNOT9, CNR1,
CNTN5, COA7, COL4A1, CPT2, CPVL, CRYBG2, CRYGC, DCAF4, DCTPP1, DDO, DGKI, DHCR7, DHDDS, DHX34, DLGAP2, DNAH9, DOC2A, DOP1A, DRC3, EDEM2, EFHC2, EGR2, EIF2B4, ENOPH1, ENTPD6,
EPB41L4A, EPS8L2, ERICH1, FAM53C, FBXO22, FGF16, FKBP14, FLJ11710, FLJ20712, FOXI1, FOXO4, FRK, FSCN2, G6PD, GABRA2, GABRQ, GADD45G, GALR1, GAN, GCC1, GDNF, GFRA2, GJA9, GJB3, GPATCH8,
GPR25, GPR85, GPRASP3, GPX5, GRIA3, GRIN2B, GRM2, H3C1, H4C4, HCRTR1, HDLBP, HEBP1, HEXA-AS1, HNF1B, HPR, HSD17B7, HSF4, HSPA6, HTR6, IFNB1, IFNW1, IL3, INTS3, IRGC, ISG20L2,
ITGA4, ITGB4, ITGB8, ITPKC, KATNB1, KCNC2, KCNJ10, KCNJ9, KCNMA1, KCNMB4, KCNV1, KDM4D, KDM6B, KIAA0753, LAMB3, LIAS, LINC00474, LINC02249, LIPA, LMO4, LOC100130741, LOC145678, LPAL2, LRRC8D, LSAMP,
LYN, MAGEA8, MAMLD1, MAP2K5, MAPK8, MAPKAPK5-AS1, MEFV, METTL25B, MOK, MPIG6B, MRPS7, MS4A5, MTUS2, NAT2, NCOA2, NCR1, NEU2, NT5M, NUDT7, NYX, OMG, OR3A3, OR7C1, ORC3, OTUD4,
OTUD7B, PCBD1, PCDHA2, PCDHGA11, PCID2, PDE1C, PDE3A, PECR, PHF20, PI15, PIGF, PIGQ, PIK3R4, PIWIL2, PKDREJ, PKIG, PLOD3, PLS1, PMFBP1, PNO1, POLI, POLR2A, POLR2D, POM121L2, PON1,
PPM1B, PPP2R1A, PROP1, PRRG3, PSMD4, PSORS1C1, PTCD2, PTPN9, PYGO1, RAB28, RAP1GAP, RARB, RBFA, RBMX2, RDH8, RGP1, RGS7, RIPOR2, RPL13A, RPL28, RPL39L, RPL7, RPP25, RPS15, RPS2,
RPS27, RRP12, RUNX3, SARDH, SCAND2P, SCLY, SERPINA3, SHC1, SHFL, SIPA1, SKIC2, SLC10A2, SLC1A4, SLC66A2, SMOX, SNAPC3, SND1, SOX11, SPATA6L, SPG21, SPIN2A, SQOR, ST8SIA1, STK10, SULT4A1,
SYDE1, TAPT1, TBC1D22A, TBX4, TCF25, TCTN1, TERF1, TESPA1, TEX11, TF, TFB2M, THRA, TIAM1, TIGD6, TLR4, TM9SF2, TMEM222, TMEM238L, TMEM94, TMOD2, TNR, TOMM40, TPD52L2, TPGS2, TRBC2,
TRIM15, TRIM46, TRMU, TTI2, TTTY15, TWNK, UBR7, UNC93A, USP9Y, VAV3, VPS4B, VWA1, WARS2, WNT8B, WRNIP1, XCL1, ZBBX, ZBTB11, ZBTB7A, ZKSCAN5, ZNF160, ZNF484, ZNF764, ZNF835, ZSCAN2

Down-regulated or lower (300):
ABCB4, ABO, ADAM11, ADAM12, ADAMTS2, ADGRA2, ADRB3, AGBL5, AGTR2, ALDOA, ALDOAP2, ALX4, ANAPC15, API5, APPBP2, ARFIP2, ART4, ASXL1, ATP4B, ATP6V0A2, ATP8B3, ATXN7L1, BCAP29, BCL2L1, BFSP2,
BHMT, BICRAL, BIRC5, BRAP, BRDT, BRIP1, BSCL2, BTBD2, BTN2A3P, BUB1, CACNG5, CAMK2G, CAMK4, CAPN11, CBARP, CCDC81, CCDC86, CCNB1, CCP110, CD36, CD8B, CDK13, CENPN, CEP250, CEP41,
CGGBP1, CLCNKB, CLIC4, CLPTM1, CMPK1, CNDP2, CNGB1, CNTFR, COL13A1, COMMD9, CPQ, CPSF1, CSF2, CTSE, CXCR5, CYB561, CYP19A1, CYP2A7P1, CYP2E1, CYP2U1, DCLRE1B, DCTN1, DCUN1D1, DDX28, DIP2C,
DIRAS2, DLD, DNAJC13, DOCK10, DSTYK, EEIG1, ELAC1, EPN1, EPOR, ERC2-IT1, ERN1, ESRRG, EXOC7, EXOG, EXOSC2, EYA3, FABP5, FILIP1L, FOLH1, FPGS, FSHB, FXR2, FZR1, GATA2, GATA3,
GGT5, GJA3, GNPDA1, GNS, GPR137, GPR27, GRM1, GSN-AS1, GSPT1, GTSE1, H1-1, H2AC15, H3C3, HACD3, HARS1, HAUS5, HCG9, HERC3, HGFAC, HLA-DRB4, HMGN2, HMGXB4, HOXB6, HUNK, ID2B,
IFNA6, IFRD2, IL12A, ILK, ILRUN, IMPG2, INCENP, INSRR, ITGB1BP1, ITGB5, KANK3, KAT7, KCNAB3, KCNN4, KDM1A, KIAA1654, KIR3DX1, KLHDC10, KLHL1, KLK13, KLK15, KRT35, KRT83, LBR, LIMK2,
LMO1, LOC100287590, LOC100507164, LSR, MAPK4, MARCHF3, MCM3, MGA, MICB, MIP, MLX, MMP27, MTNR1B, MYT1L, N4BP2L1, NAT8B, NCAPH, NDST4, NEU3, NEUROG1, NFKB2, NGDN, NMUR1, NOL10, NOP14-AS1,
NR1I3, NSG2, NUP160, OR10C1, OR2H1, OR5I1, OTOF, OVOL1, PATZ1, PAX1, PCBP3, PCDHA5, PCDHB1, PCNA, PDE6A, PECAM1, PFDN1, PHAF1, PHF2, PHKG1, PICALM, PISD, PKD1, PLEKHH3, PLXNA1,
POLL, POU3F4, PPIEL, PPIP5K1, PPT2, PREB, PREX2, PSD4, PSMD9, PSTPIP2, PUF60, PWP1, RAB1B, RAB23, RAD51, RAD54L, RAD54L2, RBM17, RBPJL, RFNG, RNF220, ROS1, RPL27, RPL7A, RPP30,
RPS10, RPS13, RPS6, SAXO6, SCCPDH, SCN11A, SCTR, SDK2, SEC63, SEMA4F, SGSM2, SH3GLB1, SHANK1, SHARPIN, SIVA1, SLC12A4, SLC13A4, SLC22A2, SLC26A6, SMARCD1, SMARCE1, SMC4, SMG8, SNAP91, SNAPC4,
SNRPF, SNTB2, SPATA1, SPTBN2, SS18, SS18L1, STRN, SUPT20H, SYNGR3, TADA2A, TAF5, TAOK2, TAS2R7, TBX1, TCL6, TFDP1, TGFBRAP1, THAP3, TIMELESS, TKTL1, TMEM115, TNIP1, TNK2, TOP2A, TOX,
TP63, TPO, TPSAB1, TPSB2, TRAFD1, TREH, TRHDE, TROAP, TRPC3, UVRAG, VENTXP1, VPS53, WDR70, WNT6, XPO6, ZBTB17, ZBTB39, ZNF267, ZNF518A, ZNF654, ZNF771, ZNF79, ZNF821, ZNF839, ZP2

Set: INSR knockdown 96h HT29
